Gene list: CPC011 PC3 24H-calcipotriol-10.0
Species: Homo sapiens
Database: Enrichr library LINCS L1000 Chem Pert
Set type: genes differentially expressed after treatment with a drug or compound
Resource: https://clue.io/

Up-regulated or higher (32):
JMJD7 ADH5 C1QB IL21R FBXO9 AKT1 ZNF148 NNT NOSIP CDKN2D DTX2 CYLD DNAJC9 NRG1 MYO1F ABR CDC14B OR10J1 HTR5A ASCC3 ASMTL ASIC2 DPT PTK2B CCND1
ALG12 HEBP1 PRL H2BC8 HNRNPH2 APMAP CAV2

Down-regulated or lower (11):
- BMP3 (bone morphogenetic protein 3)
- PPIC (peptidylprolyl isomerase C)
- ATP2A3 (ATPase sarcoplasmic/endoplasmic reticulum Ca2+ transporting 3)
- AAK1 (AP2 associated kinase 1)
- ZNF10 (zinc finger protein 10)
- DCUN1D4 (defective in cullin neddylation 1 domain containing 4)
- PPIB (peptidylprolyl isomerase B)
- NPRL3 (NPR3 like, GATOR1 complex subunit)
- SHC1 (SHC adaptor protein 1)
- ASPH (aspartate beta-hydroxylase)
- NRF1 (nuclear respiratory factor 1)
